Organism: Homo sapiens
Source: Enrichr library L1000 Kinase and GPCR Perturbations
Set type: genes differentially expressed after knockdown, knockout, mutation or overexpression of the named gene
Resource: https://clue.io/

Up-regulated or higher (300):
GTPBP2, BTN2A2, KIR2DL1, CSPP1, KIR3DS1, ASCL2, LYRM9, THPO, GOLGA8G, GON4L, C5AR2, CHD8, PIGB, CD84, RAB6A, FEZF2, MBL1P, TAF6L, INTS1, RIMS2, CPT2, TP53I11, GPATCH4, KIAA0894, AGTR2,
CNTLN, FCF1, NELFE, CNKSR2, SCLY, GPR68, ATF2, EMSY, SLC22A14, APIP, RIBC2, SUPT7L, LHB, LMF1, MYH15, PRLH, SLFN12, MX1, HRC, HADHB, BLTP3B, MED18, CNOT2, INHA, TAS2R16,
HOXB8, VPS35L, CEP41, ZNF287, MEAK7, NPFF, SP3P, GPR176, PYHIN1, AFDN, ABCC9, MAP1LC3B, MTAP, OTOR, KXD1, EPHA5, TNFRSF4, IFNA16, MMADHC, MAP7D3, FN3KRP, MYH7, HCG4B, ADAMTS6, CNTN2,
PRND, TACR2, AFF2, FETUB, NOCT, EBLN2, ABI1, CBX8, LOC100170939, SPAM1, CCDC57, EMP2, MMP17, FUT3, ZNF562, APAF1, GPR75, PITPNM3, PRKCQ, FRMD4A, B3GALT1, GRIK3, PSAT1, CREBZF, SPART,
FANCG, RPS6KA5, HNF4A, MARCHF3, LPAR3, MAGIX, EML2, SPATA6L, NTN3, SLC25A23, E2F2, LRRC8D, SEC14L4, TAS2R14, SPIN1, TBX19, FBXO3, GLE1, IL36R, CEP83, IL2RA, DTNB, ZNF587, ERC2, GSC2,
TRAF6, KLHL24, ADGRE2, DVL3, HEYL, TRAF3IP2, CXXC4, AGAP1, MAML3, TKFC, KIF1A, ZNF350, CHRND, PAGE4, ZNF771, TBX4, RPL34, STOML1, CTAGE9, ASIP, GEMIN8, ZNF343, PIH1D1, CNGA3, ADAM17,
USP13, MAGEC3, SCIN, SOX14, MFAP3L, ENTPD7, OR2J3, TTLL5, SMAP1, IFT74, KCNH1, PAX8, ITGA2, ADAM5, RNF19B, PTER, HIVEP1, SLC6A7, ATXN3, ORC3, NPAP1, PIK3R2, SH3TC2, ZNF205-AS1, NRDE2,
IL1A, ZBTB7C, ANKRD1, ADCY10, MAPK8, PVT1, CFAP298, CLCN4, IFNA21, USP6, BBC3, SGMS1, PCDH11Y, CYBB, CDK13, ARMC1, PCDH1, MANEA, S1PR5, ARL4D, H4C7, TDRD12, MED13L, CGRRF1, MAMLD1,
FAM20B, MRPL46, DMWD, KCNMB2, EXT1, SIKE1, KMT2A, MMP27, MARK3, INHBA, CRX, WRNIP1, CD1C, RUBCN, MYBPC2, MYO7B, POLR2J4, MGAT4C, DPP8, FAM153A, PDE1C, KCNH6, HES1, ASIC2, ZNF839,
MRPL41, GART, ZMYND11, MTA1, ITGB1BP2, DTWD1, DDR1-DT, CABP5, BTBD18, MYCNOS, PLA2R1, LOC647070, PLEKHO2, PHLPP1, TRPA1, CALCOCO1, FOXJ2, TPMT, PTPN21, GPR31, STAT4, DSTYK, SND1-IT1, NGLY1, XCR1,
KMT5B, GPR183, GOLGA6A, RPS6KA6, CLBA1, RGS3, RASAL2, MYC, SLC38A7, EFNA2, TPP2, STXBP6, ZNF814, HPR, FRMPD1, BRD7P3, ZNF654, EXO5, KCNQ2, REX1BD, OR7E87P, POMC, EPCIP, AIRE, ZFP30,
ADRA2C, USP34, BAIAP3, CAMK1G, CFAP44, PEX5L, LOC729799, ARB2A, XIAP, FEZ2, KLF8, SEMA3C, ZFPL1, LPP, BAG6, RAPGEF3, AHSA1, COL4A4, LARP6, TCF12, LOC100130354, IFIT2, OGA, TAAR2, NEU2

Down-regulated or lower (300):
ABCC4, ABRAXAS2, ACAT1, ACSF2, ACTG1, ADAM8, ADAR, ADD1, ADGRF1, ADH7, ADM, ADPGK, AKAP6, AMPD2, ANKRD26, ANKZF1, APBA1, APC2, APOD, APOE, APOL6, APPBP2, ARFRP1, ARMCX5, ARRB1,
ASAP3, ASTN2, ATAD5, ATOSB, ATP2B3, ATXN7L1, AUNIP, B4GALT6, BBIP1, BFAR, BORCS8, BRCA2, BRCC3, BRINP2, BTBD2, C11orf58, C13ORF41, C1orf174, C1QL1, C3, CACNA1S, CACNA2D1, CAPN5, CCDC25, CCDC28A,
CCDC28B, CCDC40, CCNB1IP1, CCT8L2, CDK16, CDK2, CDX2, CENPO, CENPS, CES1P1, CFTR, CHPF2, COASY, CPS1-IT1, CRLF1, CROT, CRYGC, CST8, CWF19L1, CYP20A1, CYP2A7, DALRD3, DCAKD, DCTN6, DDX23,
DDX28, DDX51, DENND1A, DLEC1, DNAJB12, DNASE1L1, DOCK6, DOLPP1, DOP1A, DPH2, DSN1, DUS2, DVL1, DYNC1LI1, EHMT1, EIF4A3, ERP44, F10, FAM174C, FAM66D, FAM89B, FASTK, FGB, FGD1, FGF6,
FRS3, FUT5, FZR1, GAP43, GATA3, GFER, GGA2, GGT5, GIP, GLRX3, GNAS, GNAT3, GOT1, GPR45, GTPBP4, H1-6, HACL2, HEATR6, HECA, HEMK1, HEXB, HEY1, HGC6.3, HIF1A, HMHB1,
HNF1A, HNF1B, HOXB9, HTR6, HTR7, HUNK, HYDIN, ICMT, IDH3G, IFNA10, IL22RA1, INO80B, IQCC, IRGC, ITSN2, JADE2, KANK3, KAZALD1, KCNA4, KIDINS220, KIF15, KIF4A, KIF5C, KIR3DX1, KLF4,
KMT2D, L1CAM, LEPR, LINC00115, LIPA, LMTK2, LOC282997, LRRC37BP1, LYPLA2P1, MAB21L1, MAP1LC3C, MAPKAP1, MAX, MBNL2, MED4, MED9, MLYCD, MNMIP1, MRTFA, MTHFR, MTIF2, MYBPC3, NAE1, NDC1, NDUFA8,
NDUFA9, NDUFAF5, NELFB, NIPSNAP1, NKX6-1, NPAS1, NPPB, NSD2, NUFIP1, NUP160, NUP205, OBI1, ODR4, OPCML, OR7E24, P4HA2, PAK2, PAX9, PCDHA5, PEX16, PGAP6, PGP, PHF1, PHF10, PIK3C2A,
PIP4K2C, PKM, PLEC, PLEKHB2, PLXNA3, POLR3F, POMT1, PPA1, PPP2R5A, PRB1, PRIM1, PRKAA2, PRKACG, PRORP, PROS1, PSEN1, PSMD4, PSMD5, PSPN, PUM3, QTRT2, R3HDM4, RAB1A, RAD51, RAD9A,
RANBP10, RBBP9, RCC1L, RFTN1, RNF126, RNFT2, RORB, RPL32, RPL39, RUSF1, SDAD1, SDCBP, SDF4, SEM1, SEPHS1, SIDT2, SIRPB1, SKAP2, SLC12A3, SLC18A1, SLC27A5, SLC35F6, SLC36A1, SLC39A8, SLC5A5,
SLC9A1, SLC9A7, SMAGP, SMPD1, SNRK, SNX4, SOCS1, SOX1, SPAG9, SPATS2L, SQSTM1, SS18L2, STK11, STMN2, STMN3, STX10, TAF4, TARBP2, TBCB, TEX28, TM9SF3, TMEM109, TMEM14A, TMEM168, TMEM43,
TMEM97, TMPO, TMPRSS5, TNFRSF1A, TNIP2, TNXB, TOP3A, TRAF3, TTC1, TUBA4A, TUBD1, TYR, TYW2, UBXN6, ULBP2, USF2, USP39, WDR12, XPNPEP2, XYLB, ZDHHC18, ZFAND5, ZGPAT, ZHX3, ZNF428

Set: DAPK1 knockdown 96h A375
